# Sox2 KD mouse GSE39771 sample 1757

Organism: Mus musculus
Source: Enrichr library Gene Perturbations from GEO
Set type: genes differentially expressed after knockdown, knockout, mutation or overexpression of the named gene
Resource: http://www.ncbi.nlm.nih.gov/geo/

Up-regulated or higher (287):
Galk1, Ctsl, Hspa8, Fam43a, Hic2, Ywhah, Hmox1, Hmgn2-ps1, Tjp1, AU015836, Arpc3, Rhox9, Sct, Pacsin2, Fth1, Rhob, Gnb2, Chmp4b, Dynlt1a, Lxn, Alyreffm10, Atp6ap2, Tbrg1, Plac1, Rpl27a,
Cks1b, Rpl4, BC094435, Rps29, Eef1b2, Rhox6, Nptn, Ctnna1, Mbnl3, Pdgfc, Myl12a, Cdh1, Cstb, AF067061, Slc25a4, Ubb-ps, Lbr, Cited2, Lgals1, Gm5526, Tfap2c, Basp1, Zfp706, Uba52, Vdac1,
Timm17a, Prtg, Snx17, Gm13363, Anxa3, Sin3b, Tmed2, B2m, S100a11, Tma7, Cdkn1c, H3f3b, Dag1, Ascl2, Degs1, Ap2m1, Clic4, Cebpb, Cdc34, Fem1b, Lgals3, Bsg, H19, Hsd17b11, Cnn2,
Lamp1, Hat1, Krt18, Tuba1a, Plp2, Zscan4a, Col18a1, Vcp, Hmgb2, Efhd2, Cul7, Rabac1, Actg1, Gab1, Plin2, Pttg1, Ndufa13, Phlda2, Eef1a1, Khdc3, Emb, Fkbp9, Scd2, Pawr, Anxa5,
Anxa2, Slc38a4, Cd164, Lasp1, Ftl1, Tsc22d1, Klf6, Rps18-ps6, Sqstm1, Cdkn1a, Mylpf, Gm3150, Glud1, Fxyd6, Slc2a1, Rps15a, Pabir2, Krt19, Rhoa, Rab5a, Atp6v1f, Mdh2, Dusp9, Usp17la, Tsen34,
Nme2, Actn1, Hck, Ssr3, Tmco1, Arpc1b, Bcap31, Col4a2, Eef2, Tax1bp3, Hmgcs1, Cox5b, Gjb3, Mt2, Laptm4a, Rps11, Rplp0, Tpt1, Ddb1, Ywhab, Acta1, Lrpap1, Myh9, Fabp3, Tagln2,
Cdc42, Glrx5, Rps27rt, Aprt, Ca4, Cox6a1, Grn, Apoe, Cyba, Pdgfa, Mgat4b, Hnrnpk, Calcoco2, Tmbim6, Krt8, Actr3, Dap, Cald1, S100a6, Sh3bgrl3, Map1lc3b, Atp5pb, Atp6v0e, Capns1, Calm1,
Ndfip1, Folr1, Igfbp3, Tpm1, Rpl11, Cst3, P4hb, Ca2, Sptan1, Actr2, Crip1, Igf2, Larp4b, Cul4b, Krt7, Rpl39, Ptgr1, Rbbp7, Ap2s1, Id2, Rpl23a, Cd81, Prss8, Gm10335, Cs,
Ppp1ca, Hacd1, Amotl2, Cd9, Ran, Rpl35, Apoc1, Septin9, B4galt1, Paics, Dusp1, Perp, Csrp1, Pcolce, Peg3, Ccn2, Myl6, Eif1ad6, Psap, Rps10, GM19420, Erdr1x, Cldn7, Jund, Rpl7,
Rps28, Gjb5, Rpl18a, Uqcrb, AU018091, Sfmbt2, Hspa1b, Prr13, Calm2, Ccng1, Orc6, Tpm4, Irx3, Fgfbp1, Septin7, Tagln, Ehd1, Gm6788, Calr, Ubc, Crip2, Hspb1, Rps16-ps2, Arpc2, Cldn4,
Cep170b, Nrk, Myadm, Ckb, Rbms1, Sparc, Rpl17-ps10, Atxn10, Llgl2, Col4a1, Gm10268, Bex1, Tubb6, Magea9, Hspa5, Smyd2, Bex3, Pdia3, Gdi2, Ndufb11, Akr1a1, Tceal9, Tmsb10, Ccn1, Gabarapl2,
Rpl17, Hmgn5, Rpl8, Lefty1, Reep5, Rap1b, Gpx4, Cnih1, Gm6402, Tmem254, Rps24, Atp6v0d1

Down-regulated or lower (313):
Cyb5a, Akr1b1, Cdk4, Prdx6, Lap3, Rpl36a, Snrpf, Pou5f1, Foxp1, Dctpp1, Gnl3, Gtsf1l, Rpp25, Srm, Pdzd4, Gsta4, Exosc7, Snrpd2, Psma4, Rcc2, Sfxn1, Tomm6, Sgk1, Timm10, Zfp296,
Ddt, Mrpl22, Mtx1, Selenoh, Lrrc34, Stmn1, Eif3g, Cdc5l, Srrt, Hells, Sarnp, Psmg1, Ldha, Psmb6, Rpl12, Rsl24d1, Enah, G3bp2, Mybbp1a, H2ax, Ldhb, Anp32e, Noc4l, Samm50, Zic3,
Emg1, Sugt1, Jarid2, Rfc5, Anp32b, Exosc5, Rpl31-ps12, Syce2, Cisd1, Phc1, 2810025M15Rik, Eras, Nop10, Sod1, Rpp25l, Zfp42, Noct, Ifitm3, Rsl1d1, Gm5643, Rps4l, Nop56, Sf3a3, Ddx39b, Ooep,
Rrp1b, Rabggtb, Mkrn1, Ppia, Spc24, Laptm4b, Glul, Get3, Tuba1b, Eno1, Gapdh, Polr1c, Gadd45a, Igfbp2, Pnp2, Banf1, Pgam1, Ina, Nop58, Kdm5b, Eif3d, Qdpr, Nolc1, Dnmt3b, Mymx,
Atp5pf, Nars1, BC023969, Hirip3, Rrp15, Zfp428, Rps14, Psat1, Senp3, Igf2bp2, Ccnd1, Ctnnbl1, Manba, Lyar, Otx2, Mrps12, Klf2, Rrp1, Timm8a1, Anp32a, Rnaseh2a, Gm5805, Pabpn1, Rbmxl1, Smpdl3b,
Ptma, Cct5, Sf3b5, Arln, Dnmt3l, Ubr5, Ppdpf, Tcf15, Npm3-ps1, Bend3, Srsf5, Rif1, Cacybp, Dppa5a, Rps27a, Hsd17b14, Nifk, Atp5mc1, Fblim1, Srsf9, Fbl, Spint2, Odc1, Dtymk, Ctbp2,
Ppa1, Gm10221, Spp1, Gm13430, Trmt112, Ccne1, Eprn, Tomm5, Skp1, Stmn2, Msh6, Sumo3, Mars1, Klf4, Nsun2, Upp1, Rbmxl2, Ttpa, Pdcd5, Ruvbl2, Dmac1, Gm8225, Ptges3, Morc1, GM3601,
Slc7a3, Pfdn4, Ak2, Snrpn, Bzw2, Chchd2, Ranbp1, Serbp1, Fcf1, Fam98b, Rpl39l, Trh, L1td1, Zscan10, Pcolce2, Cox4i1, Arid5b, Pbdc1, Nr0b1, Sox2, Tgif1, Eed, U2af1, Kdm3a, Ube2c,
Mtf2, Rpa2, Zbtb8a, Rrp9, Usp10, Lmnb1, Ier2, Apex1, Dnajc8, Eno1b, Ajuba, Pnp, Pkm, Usp28, Mrps24, Hmga1b, Pabpc4, Tomm34, Mrpl42, Hmgb1, Snu13, Zfp600, Atp5mf, Hsph1, Mif,
Sumo2, Kpna2, Snhg3, Polr2i, Dkc1, Klf9, Egr1, Bmp4, Phb1, Tmem131, Bex4, Cdk2ap1, Tipin, Ndufs6, Cyc1, Uqcr11, Dppa4, Dnajc7, Sod2, Carnmt1, Gm16374, Stip1, Mycn, Pfdn6, Csrp2,
Mrpl39, Hmces, Zfp36l1, H2az1, Tns3, Bax, Trim28, Lsm3, Rpl10, Tet1, Hsp90ab1, Ruvbl1, Tdh, Sars1, Dstn, Clns1a, 2010204K13Rik, Tars1, Snhg8, Adh5, Tcl1, Acadm, Prpf19, Ngdn, Ppp4c,
Set, Spink1, Rpl35a, Uchl3, Myrf, Tjp2, Sap30, Sinhcaf, Uqcrc1, Utf1, Polr2h, Aldoa, Mrpl24, Luc7l3, Prps1, Wdr74, Snrpg, Mrpl45, Rbm8a, Ifitm1, Mettl5, Tdrd12, Rangrf, Urah, Hnrnpf,
Gar1, Gm2710, Chchd10, Nedd4, Nudc, Tuba4a, Dpy30, LOC100504949, Ifitm2, Snrpe, Oaz1-ps, Iqschfp, Nanog

Study: GSE39771
